Organism: Homo sapiens
Source: Enrichr library Drug Perturbations from GEO
Set type: genes differentially expressed after treatment with a drug or compound
Resource: http://www.ncbi.nlm.nih.gov/geo/

Up-regulated or higher (175):
GIPC1, SEPTIN2, RPL17, SEC16A, COX6B1, RPL27A, CD81, SERPINB6, TKT, PLK1, ECH1, SIGMAR1, GUSB, STIP1, SET, RPS5, HLA-A, FTL, RPS21, SFN, VCP, RPS18, IFI30, RCC1, RPS15,
PHGDH, RPL23A, RPL8, ATP1B1, RPS13, SEPTIN9, ANAPC5, MCM2, GOT2, EIF4A3, SLC25A46, NNMT, SNRPD2, CHMP1A, AFG3L2, RPL28, VDAC2, TSPO, SRSF2, NSUN5P2, HSPB1, ANXA2P3, BST2, RPS3, OAZ1,
IL32, LGALS3BP, VDAC3, RPS15A, FAM89B, ASS1, PHB2, PFN1, CD99, COX6A1P2, TMED9, CRIP2, POLR2F, ATP5ME, FADD, S100A11, EEF1G, ARR3, RPS19, EIF4H, GGCT, CPSF1, RPS20, PLOD3, RPL36AL,
RPL13, PTMS, PHLDA2, SFI1, CCT2, IFITM3, GAL, WARS1, TARBP2, HMGN2, SNRPA1, GAPDH, COX8A, RACK1, ATP5MC1, PSMA6, BOLA2, FTH1, CHD4, KLHL9, STOM, HMMR, CCDC86, CCT7, ID3,
SYNGR2, SFXN3, DNPEP, C4BPB, RPL38, SPOUT1, ARF1, GLA, ADGRB2, HLA-C, SNRNP70, RPS9, EVX1, RPL13A, HGS, VAMP1, PSMB8, PARK7, ARHGEF16, LMNB2, HMGXB3, SNRNP200, RPS4X, TRAP1, SLPI,
DENND2B, CSNK1E, PDHB, STARD3, RPS2, DHX30, KRT18, TRAF4, RPL27, H2BC14, PTMA, RPSA2, CLU, PSAP, RPS14, FLOT1, TMEM147, PFKM, RPLP0, WDR18, RPL12, MYOM1, RPL3, RPL14, PTTG1,
TRPC4AP, RPL37, SCAMP3, NDUFA1, RPS6, HLA-J, LYPLA2, COX7A2, TROAP, IFITM1, PCOLCE, SNRPA, TAPBP, RUVBL2, MCM7, TALDO1, IMPDH2, TUBG1, TRMT1, CYC1, TIMP1, PTP4A3, RPLP1, CCT5, CEBPB

Down-regulated or lower (425):
ACLY, ACTL6A, ADGRG1, AGPAT2, AHCY, AK2, AKT1, ALDOA, ANP32B, ANXA5, AP2M1, AP2S1, ARF3, ARHGDIA, ARHGEF18, ARL2BP, ARL6IP1, ARPC2, ARPC5, ASIC3, ATP1B3, ATP2A2, ATP5F1C, ATP6AP1, ATP6V0B,
ATP6V1G1, BANF1, BASP1, BHLHE40, BMI1, BNIP3, BNIP3L, BSG, BZW1, CA9, CALM2, CALR, CAMKK2, CANX, CAP1, CAPNS1, CAPRIN1, CAPZA1, CBFB, CBX3, CCN1, CCN2, CCND3, CCT3, CD151,
CD24, CD55, CDC42EP1, CDK16, CDK4, CDYL, CEBPA, CGA, CHD1, CHRNB4, CKB, CLIC1, CLNS1A, COG4, COL11A1, COL16A1, COL1A1, COL3A1, COL4A1, COL4A2, COL9A1, COPS6, COX5B, COX6C, COX7C,
CPNE1, CREB3L2, CSRP1, CTBP1, CTNNB1, CTSC, CTSL, CXCR4, CYB5R3, CYCS, CYFIP2, DAD1, DAP, DDB1, DDX19A, DDX21, DDX39A, DDX39B, DDX5, DEK, DGCR6L, DHCR24, DHX15, DKC1, DNAJA1,
DSTN, DTX2P1-UPK3BP1-PMS2P11, DUSP1, DUSP2, DUT, DYNC1H1, DYNLL1, EEF1A2, EEF1D, EEF2, EI24, EIF1AX, EIF2AK2, EIF3B, EIF3M, EIF4A1, EIF4A2, EIF4EBP1, EIF4G2, EIF5, EIF6, EMP3, ENO1, ERF, ERH,
ETF1, EZR, FARSA, FBL, FBN1, FERMT2, FEV, FHL2, FLNA, FNDC3A, FOXG1, FSCN1, GALNS, GALNT2, GARS1, GLO1, GNG10, GOLGA8A, GPI, GPX1, GPX4, GRB10, GRM4, GRN, GRSF1,
GSPT1, H2AZ2, H2BC12, H3P6, HCCS, HDGF, HINT1, HMGN1, HNRNPA1, HNRNPA2B1, HNRNPAB, HNRNPC, HNRNPCL1, HNRNPD, HNRNPH1, HNRNPK, HNRNPL, HNRNPM, HNRNPUL1, HPCAL1, HPD, HPRT1, HSBP1, HSP90AA1, HSP90AB1,
HSPA1B, HSPA5, HSPA8, HSPD1, HSPE1, ID1, IGF2BP3, IGFBP4, IGFBP7, IL11, ILF2, IPO7, ITGA5, ITGB1, JTB, JUND, KAT2A, KDELR1, KRT17, KRT7, KRT8, LAMC1, LAMP1, LAPTM4B, LARP1,
LDHA, LDHB, LGALS1, LOC642817, LRPPRC, LSM2, LYPLA1, MACROH2A1, MAGEA3, MAGEA5P, MANF, MAPK1IP1L, MAPRE1, MAZ, MC2R, MCM6, MDH1, MEG3, MFAP2, MIF, MORF4L2, MRPL12, MT1A, MT1B, MT1E,
MT1H, MT1M, MTDH, MTHFD2, MYC, MYDGF, MYH9, MYL12A, MYOF, NBPF9, NDRG1, NDUFB1, NDUFS6, NDUFS8, NELFB, NFYB, NME1, NME1-NME2, NME2, NONO, NPM1, NPTN, NR4A1, NREP, NUCLEOLIN,
NXF1, ODC1, OLFM1, OTUB1, P4HA1, P4HA2, PABPN1, PAIP1, PALLD, PAM, PARP1, PCBP2, PCBP3, PCLAF, PCMT1, PDCD6, PFDN5, PGK1, PGRMC1, PKM, PLEC, PLOD1, PLOD2, PLS3, PMP22,
PNPLA2, POLE3, POLR2A, POLR2L, POLR2M, PPIF, PPP1CA, PRDX4, PRDX6, PRMT1, PRSS22, PRSS23, PSMA4, PSMA7, PSMB1, PSMB5, PSMB6, PSMB7, PSMC1, PSMD11, PTBP1, PTGES3, PTPRF, PXDN, RAC3,
RANGAP1, RASSF7, RHOC, RNF187, RPE, RPL10, RPL22, RPL23, RPL29, RPL30, RPL35, RPL36A, RPL4, RPL41, RPL5, RPLP2, RPS10, RPS11, RPS16, RPS23, RPS27, RPS27A, RPS28, RPS29, RPS7,
RTEL1, RUSC1, S100A2, SARAF, SART3, SEC11A, SEC23A, SEC61G, SENP3, SERPINE2, SF3B2, SHMT2, SLC16A3, SLC25A5, SLC25A6, SLC29A1, SLC39A14, SLC3A2, SLC7A1, SLC7A5, SNRPB, SNRPE, SNX3, SOD1, SOD3,
SORBS3, SORD, SPCS2P4, SPTLC1, SRD5A1, SRP9, SRRM2, SRSF3, SRSF9, SSR4, SSRP1, STAG2, STRAP, SUB1, SUMO3, SYN1, SYNGR4, TAF10, TARS1, TAX1BP3, TBCB, TCEA1, TCF12, TFAP4, TGFBI,
TM4SF1, TMED2, TMEM109, TMEM123, TMEM59, TMSB10, TOMM20, TOMM40, TOMM7, TPI1, TPM1, TPM4, TRA2B, TRIM28, TRIP6, TSC22D1, TUBA3D, TUBA4A, TUBB, TXN2, TXNRD1, UBA1, UBA2, UBB, UBC,
UBE3B, UCP2, UNG, UQCRB, UQCRC1, UQCRFS1, UQCRH, UQCRQ, USP1, USP11, VIM, VPS26A, WDR1, WNT6, XPO1, YBX1, YWHAB, YWHAE, YWHAQ, YWHAZ, ZBED1, ZDHHC3, ZNF646, ZNF787, ZWINT

Gene set: doxycycline DB00254 human GSE2624 sample 3074
Study: GSE2624
